Organism: Homo sapiens
Source: Harmonizome dataset NIBR DRUG-seq U2OS MoA Box Gene Expression Profiles
Set type: drug perturbation
Association: gene-drug perturbation associations by differential expression of gene following drug perturbation
Measurement: gene expression by RNA-seq

Increased expression (6):
- NT5DC2 (5'-nucleotidase domain containing 2)
- MYL6B (myosin light chain 6B)
- REXO5 (RNA exonuclease 5)
- PLK5 (polo like kinase 5 (inactive))
- BLOC1S1 (biogenesis of lysosomal organelles complex 1 subunit 1)
- GNAS (GNAS complex locus)

Decreased expression (6):
ZNF740, JDP2, ANKS3, INO80B, CLK3, INTS11

Set: BD-01-RI07_0.1uM
Dose=0.1uM, Src kinase inhibitor PP2, Src Kinase Inhibitors targeting FYN, HCK, SRC (Novartis, 4878)
Link: https://pubchem.ncbi.nlm.nih.gov/compound/4878
